Organism: Homo sapiens
Source: Enrichr library L1000 Kinase and GPCR Perturbations
Set type: genes differentially expressed after knockdown, knockout, mutation or overexpression of the named gene
Resource: https://clue.io/

Up-regulated or higher (300):
ABHD8, ACADL, ACOX3, ACSL6, ACSM5, ADAMTS5, ADAMTS8, ALDOB, ARFGEF1, ARHGAP44, ARHGAP6, ARHGEF15, ARL4D, ARSF, ASB8, ATG12, AVPR1B, BBS7, BBS9, BCKDK, BFAR, BMP3, CA6, CAMK1D, CASP6,
CASQ1, CCDC87, CD28, CD80, CDC37, CDK5R1, CEP162, CFAP298, CHRNB4, CIRSR, CLBA1, CLDN11, CLN8, CMKLR2, COPZ2, COX7C, COXFA4L2, CRX, CSH2, CSRP1, CSRP3, CSTPP1, CYP2J2, CZIB, DAPP1,
DDO, DDX41, DELE1, DHX16, DMWD, DNAJC28, DOP1A, DRICH1, EID1, EIF3M, EML1, FAM106A, FAM149B1, FAM168A, FAM193B, FAM20B, FARS2, FBXL14, FOXD3, FRMPD1, FUT2, GART, GH1, GIT2, GJA5,
GLP1R, GLRX, GOLGA1, GON4L, GPALPP1, GPN2, GPR4, GPR65, GREB1, GSC2, GUCY2D, H2AC6, HABP4, HBD, HCRTR1, HFE, HLA-DRB4, HOXA5, HSD17B8, IFT56, INHBB, INPP5E, INVS, IRF7, IRGQ,
ISG20L2, IVD, IZUMO4, KCNJ16, KIF3A, KLHDC2, KSR1, LAMA2, LILRP2, LOC100507424, LOC257152, LOC729799, LRRC19, LRRC42, LY6G5C, MAF, MAFB, MAP1LC3C, MC1R, MCF2, MED7, MEST, METTL22, MFSD11, MGAT1,
MLXIP, MMP11, MOGAT2, MOK, MRM2, MRPS18C, MSH3, MSRB1, MTMR8, MYH6, MYO15B, MYOZ2, NACA, NANS, NCOA2, NDUFA8, NEB, NEIL1, NIT1, NKIRAS2, NME6, NOL8, NOS2, NOTCH3, NPAP1,
NPR3, NPY2R, NRG2, NUP50, NVL, OR2S2, OR6A2, ORAI3, OXLD1, PAAF1, PAWR, PCBD1, PCNA, PDE4C, PDHA1, PELI2, PFKFB2, PHF24, PHKA2, PIGB, PIGV, PLBD1, PNLIPRP1, PODNL1, PPARGC1A,
PPP1R11, PPP2R5D, PPY, PRPH2, PSG11, PSG3, PSMA5, PSTPIP2, PTH1R, PUF60, QTMAN, RAB33B, RAB9BP1, RALGDS, RAPGEF3, RARS1, RBM7, RBMXL2, RIC8A, RIOK2, RIT2, RNF24, RNF8, RPAP2, RPL13,
RPL5, RPL6, RPL7, RPS14, RPS14P3, RPS17, RPS3A, RPS6, RRN3P1, RXRB, RXYLT1, SAMD4A, SCAI, SCAPER, SDAD1, SERPINB3, SERPINH1, SERTAD3, SESN1, SIRT3, SKI, SLC22A2, SLC4A5, SLC6A5, SLC7A4,
SP140L, SPG7, SPINK1, SPRR3, SPTBN5, SPTLC3, STOML2, STX11, STXBP3, SUCLG1, SUGP2, SURF1, SYT12, TAF11, TAFAZZIN, TAGLN2, TAP2, TBC1D13, TBC1D29P, TBC1D30, TBL1XR1, TBX2, TDRD3, TENT4A, TEX13B,
TJP3, TMEM183A, TMEM254, TNFRSF11A, TNFRSF4, TNK1, TNNI1, TRADD, TRIM10, TRIM27, TRIP13, TSC1, TSHZ2, TSPAN2, TTLL3, TXN2, TXNRD1, UBA6, UBE2D1, UBE2I, UCP1, UCP2, ULK2, UMOD, USP2,
UTS2, VENTX, VPS8, WDR25, WDR55, WDR70, WNT2B, XYLB, ZC3H3, ZC3H7B, ZFAND1, ZFHX2, ZFYVE16, ZMAT3, ZNF16, ZNF205-AS1, ZNF223, ZNF268, ZNF394, ZNF606, ZNF76, ZNF783, ZNF79, ZNF839, ZSCAN26

Down-regulated or lower (300):
RNPEPL1, SLC13A2, KIF24, NCAPG, MRPS12, CYLC1, BIK, ADAM10, CNGB3, ZNF507, KRT38, PLXNA3, ASAP3, SRRT, MGC4859, MAGEH1, PKMYT1, ACADS, CARS2, GPX1, GLRA1, FUT7, FARSA, ABCA7, TNFRSF1A,
CLCN4, UBA7, LPA, NPIPA1, MMP14, PPP1R17, SLC35C1, CENPI, AMELY, OR10C1, SCN1B, SHBG, FBXO21, TUBA3D, RARS2, CAVIN3, MYCN, ECT2, C9, EXTL3, HNRNPUL2, PTPRJ, PSMC3IP, OSBPL10, ID2B,
HOXB3, ANKRD40CL, HDGFL3, ULK4, IL24, FAM53B, COPS8, FBXO42, MAPKAP1, MAPK11, CFH, NECTIN2, MRC2, RNF121, FAM186A, ZBTB14, WNT10B, NIPBL, RAD51, CRYGC, ZBED5, BORCS8, MEPCE, MMP13, CARD10,
SIDT2, CAVIN1, SUPT20H, MYH15, AGPS, CHST3, MECR, SPIB, OR1A1, GOSR1, IFNA5, BIRC5, TOP3A, CYP2B6, FOXE3, TMEM131L, NYNRIN, H4C6, MUC8, POLR2L, C3orf52, LOC100127886, RPS24, INSL6, NIN,
SKAP1, RTN4, PTBP3, GALNT2, CDK5R2, CARHSP1, TACC1, SEC24D, ERBB3, MAPK13, COX6A1, PUDP, GPR135, CYP4F12, USP49, PRO2012, ZC3H11A, KPNA3, MBNL3, SKP2, CDK13, FOXM1, OR1G1, TMEM106B, ANP32A,
CYP7B1, STK11, CLTB, SLC25A17, KAT8, TUBA8, MYOC, WDR4, AFAP1, ARRB1, MARCO, GTF3C2, KCND3, VWA7, GFRA3, ONECUT2, FAM13C, ZBTB32, MYO1A, ATG4B, NUP160, MLL4, MAGEB4, PEX5, B3GNT4,
FAABTP, POLR2E, CNNM3, ZBTB7C, GJB3, GINS3, SYCE1L, FBXO22, TOP2A, HTR1D, ATP13A3, CTCF, CDK2AP1, TRIB3, SOCS3, UNC93A, KLHL7, PHF7, SLC25A40, HOXA1, RNF126, UBA3, BCOR, LOC81691, GOT2,
BCL2L10, TRAM2, F2RL2, RHBG, RPS28, STAMBPL1, FSHR, NFATC1, SMARCC2, EPB41L4B, TMCO1, OR52A1, ABI2, SRC, AKAP5, GPR107, ZNF613, SNX7, RCE1, HMGN5, AHCYL1, NEK2, RMI1, MED27, ATAD3A,
PRKCA, KIF5C, ELAPOR1, DES, PROC, DKKL1, USP11, HAND2-AS1, ARMC8, C2orf72, MORC1, AKAP11, PLK4, ABHD17B, CADM4, ASB4, MTMR1, GNAI1, FAM3C, OR5I1, APH1A, SUZ12, JPH2, FZR1, PFDN1,
ABCG5, ADNP2, NPC1L1, KIF15, ATP8B4, LTK, KLF8, LRP1, ZNF146, FGF18, EPHX3, SNX16, PIAS1, MAPKAPK2, APOD, TACC2, PARPBP, AKR1C3, BANP, DNA2, TSC22D4, UTRN, KLF12, HMCES, CRYGB,
NDUFAF5, PKD2L2, EPHA1, EIF3K, SLC9A7, LMO1, KRT76, CAND2, HIVEP3, KRI1, POLB, LRCH4, YBX2, HNRNPA3P1, TCL1A, SQSTM1, AP4E1, CNKSR1, HTR7P1, GP2, LIN7B, KIDINS220, CPLX2, SSTR1, MARS1,
CCR5, FUT5, ESPL1, SH3YL1, ADAM20, SEC14L4, LPCAT4, TUBG1, LOC100507284, ROS1, CXCR6, CYP20A1, KCNJ13, FCHSD2, PHTF1, EYA3, PSD4, ANKRD36BP2, PHF20L1, KIAA0040, GPAA1, BLVRA, PAK2, GDNF, SCARB1

Set: GABRA5 knockdown 96h A549
